Gene list: BRAF
Species: Homo sapiens
Database: Enrichr library LINCS L1000 CRISPR KO Consensus Sigs
Set type: genes differentially expressed after knockdown, knockout, mutation or overexpression of the named gene
Resource: https://maayanlab.cloud/sigcom-lincs/#/Download

Up-regulated or higher (247):
SEL1L3, PLLP, IFI44L, ATF3, FBLN5, AZGP1, HEBP2, LAMB3, ADGRG6, FBLN2, COL1A2, IFI6, TSPAN8, APOA1, HSPB8, PRELP, WASHC4, COL3A1, RBP4, MMP2, SLCO3A1, IDO1, HSPA6, BICC1, ADO,
OAS3, EFNA1, FGG, REG1A, DKK3, G0S2, JAM3, CP, TFF2, RARRES2, PPIC, GPC3, PLK2, COXFA4L2, PRKAR2B, KRT19, ALDH1A1, MORC4, SERPING1, IFI27, ZSCAN18, CNPY3, IGSF6, DPYSL2, SC5D,
VNN1, IRF9, PCSK5, KLF6, ALDH2, HERC6, SLC7A7, DCN, FN1, LAMA2, MSN, KRT18, LIMCH1, OAS2, FGL2, ITM2C, DEFB1, ZNF232, PLPP1, LGALS4, BEX4, ABCA8, KRT8, CD302, RAP1GAP2,
NAGK, ECM1, LY96, CXCL12, GRK5, NPY1R, SERPINB1, CRK, IFI16, APOL1, FILIP1L, NDN, ACKR3, TMEM140, MMP1, ALDOB, NKX3-1, CFB, CXCL10, WDR45, ELN, COL14A1, FAM13A, ZNF706, CDR2L,
IGFBP6, ALB, RSAD2, TFPI, AKR1B10, ADIRF, ASPH, PDGFC, LAP3, NPTX2, IFITM1, GPX3, BHLHE41, BST2, SPRED2, TFAP2C, EIF2S3, CHST15, XAF1, LY6E, C1R, PELI1, CEACAM5, OSBPL1A, THY1,
FRZB, APOA2, DACT1, FA2H, ANXA11, ID1, APOB, CPE, TNIP1, EIF5A, MFAP2, ITPRID2, PPFIBP2, FGB, THBS2, SKAP2, DEPTOR, TNFRSF1A, KRT7, CARMIL1, MX2, NID1, HAUS2, FABP4, CBS,
DPYSL3, RBM34, SLC38A2, MGLL, CXCL11, CASP10, ZNF721, GSTM3, MS4A4A, LOXL1, IKZF1, ADA2, GUCY1A1, RAPGEF5, AOX1, IFIT1, SSBP2, AKR1C1, PDZK1IP1, ID4, CPVL, SNAI2, PLAAT4, PSCA, ISG15,
IRF1, IRF7, BGN, PBX3, HLA-DQA1, TF, EPHA2, TMSB15A, SPON2, RNF130, TIMM17B, DGKA, PROM1, ATP8B1, ZNF160, MZB1, SPINK1, ERBB3, ISG20, BLNK, MAP7, CCN2, PXDC1, CD40, RBM47,
PSMB9, OAS1, CD99, ASS1, F2RL1, TAP1, SERPINB5, IFI44, GSTP1, ST6GAL1, RIN2, EGLN3, CFH, SOWAHC, ANXA10, JCHAIN, MX1, CSRP2, GREM1, NUPR1, FHL1, AEBP1, TM4SF1, CA2, CHAC1,
CEACAM6, IFIT3, NT5C2, HBP1, ANXA1, PLA2G2A, SELENOP, GAS6, TM4SF4, CD52, PLAAT3, DEPP1, TNFSF10, MXRA5, TNFAIP2, PERP, CTSF, AKR1C2, S100P, SLC1A1, UGT2B28, RGS5

Down-regulated or lower (246):
ABCC4, ADAM9, ADGRE1, AGPAT5, AHSP, AIMP1, ALOX5AP, ANO3, ANP32E, APOBEC3B, AQP4, ARPP19, ASPM, ATP1A1, ATP6V1D, ATP8B4, AZU1, BAMBI, BASP1, BCL2A1, BIRC5, BPIFA1, BTBD1, BTG3, BUB1,
CA12, CAPN6, CCDC47, CCNA2, CCNB2, CCT6A, CD44, CD74, CD96, CEACAM8, CENPE, CENPF, CENPU, CHST2, CIT, CITED2, CLCN3, CLDN8, CLEC5A, CRABP1, CST7, CTNNA2, CTSG, CYCS, CYP51A1,
CYTL1, DBF4, DDHD2, DEXI, DIO2, DIRAS3, DLGAP5, DOCK10, DRC9, DTL, DUSP2, DUT, ECI2, EFHC2, EIF1AY, ELANE, ELAVL1, ELF5, EMX2, ENC1, EPHB2, EREG, ESR1, FASN, FBN2,
FBXO11, FBXO5, FOCAD, GAD1, GADD45G, GALNT1, GALNT10, GALNT11, GDE1, GINS2, GPD1L, GPR88, GRIA2, GTF3C4, GYG1, HAUS3, HBB, HDDC2, HLA-DRA, HOXA11, HS2ST1, HSF2, HSPH1, IARS2, IFNG,
IKBKE, IPCEF1, ITPR1, KIF15, KLHDC10, KPNA3, KRR1, LAMP5, LGALS3, LIG1, LRBA, LRPPRC, LSS, LTF, MAD2L1, MED24, MEIS2, MICAL2, MKI67, MLPH, MMP9, MPO, MRTFB, MS4A1, MTMR4,
MYT1L, NAA15, NCALD, NDC1, NDUFA5, NEDD4L, NEDD9, NEFM, NFAT5, NFATC4, NIPSNAP2, NKG7, NME4, NOL11, NPM3, NRGN, NUSAP1, NVL, NXT2, PAX5, PAXIP1, PCLAF, PCNA, PCP4, PDE4B,
PDE4D, PDPK1, PEG10, PENK, PHACTR1, PHTF2, PIK3R1, PITPNC1, PLAGL2, PLK1, PLK4, PLPPR4, PPBP, PPM1H, PRAME, PRC1, PRG2, PRMT1, PRTN3, PTCH1, PTGS2, PTP4A1, PTPN4, PUS7, PYCARD,
RAB33A, RACGAP1, RAD23B, RBP1, REV3L, RFC3, RGS1, RGS20, RNASEH2B, RNF43, RNF6, RNPS1, RRM2, RRN3, RRP15, S100A6, S100A8, S100A9, SACS, SATB2, SCAF4, SCGB1A1, SDHAF3, SETD2, SHCBP1,
SLC26A2, SLC38A1, SLC39A6, SLC4A1, SLC75A1, SLC7A1, SMAD5, SMS, SMYD3, SNAP25, SNX11, SOAT1, SOSTDC1, SPP1, SRGN, SRI, SRRM2, STAP1, SUCO, SYT1, TAF15, TARP, TEAD1, TESC, TFF3,
TIMM17A, TIMM22, TMEM106B, TMEM158, TNC, TNF, TPX2, TRAPPC3, TTK, TYMS, TYR, UBE2S, UQCRC2, USP12, USP13, USP7, WIF1, WT1, YKT6, ZBTB38, ZWINT
